Organism: Homo sapiens
Source: Enrichr library LINCS L1000 Chem Pert
Set type: genes differentially expressed after treatment with a drug or compound
Resource: https://clue.io/

Up-regulated or higher (157):
A2M, ACKR3, ADIRF, AHNAK2, ANGPT1, ANXA4, AOPEP, ASAH1, ASS1, ATP1A2, ATP5MC2, BCL6, C1QB, C1R, C1RL, C3, CA12, CCN3, CCNG1, CD14, CD163, CDKN1A, CES2, CFB, CFD,
CLIC5, COL21A1, CPQ, CREBL2, CRYAB, CSF1R, CTSA, CTSK, CX3CR1, CXCR4, CYFIP2, DAB2, DCN, DDB2, DDX17, DMD, EFNA1, EPHA3, EPS8, ERAP1, FAXDC2, FCER1G, FCGBP, FDFT1, FDXR,
FEZ1, FOLR1, FOXN3, FOXO4, FTH1, GAS1, GAS6, GBP2, GLUL, GM2A, GOLGA8H, GPM6B, GPNMB, GPR137B, GRN, GSN, H2AC6, H2BC5, HCFC1R1, HLA-DPA1, HLA-DRA, HLA-DRB1, HMGCS1, HMOX1, IFI6,
IFITM1, INSIG1, IRF9, KCNJ2, KIZ, KRT20, LAMA4, LIMK2, MAF, MAGEA3, MAN1A1, MEIS1, METRN, MINDY1, MTMR11, MTSS1, MVP, MXI1, NACC2, NEAT1, NFKBIA, NOP53, NRCAM, NUPR1, ORAI3,
PAM, PDGFD, PIK3C2B, PIR, PLEKHA5, PROS1, PRUNE2, PSAP, PSENEN, PTGER4, PTGS1, PYCARD, QPCT, RGS1, RHOQ, RHOV, RNASET2, RPS27L, RRAGD, RSRP1, SAT1, SCD, SCNN1A, SCRG1, SELENOP,
SERINC5, SERPINF1, SESN1, SH3BGRL, SLC4A4, SLC67A1, SLC6A8, SNX11, SOD2, SORBS1, SPG11, SPP1, SQLE, ST6GALNAC2, SULF1, SULT1A1, TFPI, TGFBR3, THBS2, TMEM47, TMT1A, TNFSF10, TPP1, TRIM22, TSPAN31,
TYROBP, VCAN, VPS13C, WIPI1, ZFP36L2, ZMAT3, ZNF91

Down-regulated or lower (174):
CCND1, TROAP, CENPU, TCL1A, EXOSC9, HPRT1, TSPYL5, PTTG1, CEP55, ZWINT, ORC6, ATAD2, NUP85, STIL, NDC1, CDC42, JPT1, TUBB, NCAPG, ARHGDIB, NCAPG2, POLA2, TIMELESS, BUB1, SUV39H1,
MALL, SMC2, PRC1, CDC20, PFKP, TK1, SPDL1, DKK1, RANBP1, CCNF, MELK, CENPA, CSE1L, CIT, UAP1, RRM2, ASF1B, RFC3, AURKB, PAICS, CDC6, TTK, DTL, EXO1, CHEK1,
EIF4E, CCNA2, STK17A, KIF15, MCM4, BUB3, TOP2A, IGFBP4, CXCL13, UBE2S, KRT7, MCM7, KIF23, PBK, FABP5, RACGAP1, LMNB2, PLK1, NEIL3, UBE2C, TRA2B, DEPDC1, PRPF4, DLGAP5, KIF18B,
CENPE, KRT18, RRM1, PCLAF, TACSTD2, PARP2, ACOT7, IER3, SEPHS1, CDC45, NPY, PGC, GINS2, TPX2, TYMS, TACC3, KIF4A, CDKN3, FANCI, DBF4, NDC80, DCK, ECT2, CHORDC1, AURKA,
HMMR, YKT6, FOXM1, TRIP13, NSD2, BRCA1, MLLT11, RAD51, H2AX, MKI67, KIF20A, GAL, CDC25B, LTF, CDCA8, ID1, SHCBP1, HJURP, NEK2, EFHD2, STMN1, SMC4, SRSF3, CDC25A, ANXA3,
SNRPB, SRSF7, TMPO, KIF14, TUBB4B, VRK1, CCL19, HMGB2, MYBL2, KIF11, KPNA2, NCAPD3, MCM10, FOSL1, MAD2L1, SPAG5, LMNB1, NUSAP1, ASPM, CCNB2, APOBEC3B, GTSE1, SPC25, PLK4, TUBB6,
EZH2, FEN1, CDCA3, MYBL1, POLE2, MCM5, BIRC5, MCM2, CKS1B, RAD51AP1, CKS2, ARHGAP29, ESPL1, DNAJC9, RFC5, CENPN, NCAPH, ANP32E, TUBB3, IGFBP3, GINS1, CENPF, CDK1, RFC2

Gene list: LJP005 A375 24H-foretinib-3.33
